Organism: Homo sapiens
Source: Harmonizome dataset NIBR DRUG-seq U2OS MoA Box Gene Expression Profiles
Set type: drug perturbation
Association: gene-drug perturbation associations by differential expression of gene following drug perturbation
Measurement: gene expression by RNA-seq

Increased expression (5):
- VIM (vimentin)
- RPS16 (ribosomal protein S16)
- RPL4 (ribosomal protein L4)
- EEF1D (eukaryotic translation elongation factor 1 delta)
- RPL5 (ribosomal protein L5)

Decreased expression (32):
- RPS15 (ribosomal protein S15)
- RPL37A (ribosomal protein L37a)
- COX8A (cytochrome c oxidase subunit 8A)
- SNRPB (small nuclear ribonucleoprotein polypeptides B and B1)
- PLEC (plectin)
- AP2S1 (adaptor related protein complex 2 subunit sigma 1)
- EIF5AL1 (eukaryotic translation initiation factor 5A like 1)
- HMGA1 (high mobility group AT-hook 1)
- ATOX1 (antioxidant 1 copper chaperone)
- NDUFB10 (NADH:ubiquinone oxidoreductase subunit B10)
- POLR2E (RNA polymerase II, I and III subunit E)
- ARC (activity regulated cytoskeleton associated protein)
- RAD9A (RAD9 checkpoint clamp component A)
- ALKBH2 (alkB homolog 2, alpha-ketoglutarate dependent dioxygenase)
- MRPL23 (mitochondrial ribosomal protein L23)
- CCDC167 (coiled-coil domain containing 167)
- RPLP2 (ribosomal protein lateral stalk subunit P2)
- NDUFA13 (NADH:ubiquinone oxidoreductase subunit A13)
- PRPF8 (pre-mRNA processing factor 8)
- AXL (AXL receptor tyrosine kinase)
- FES (FES proto-oncogene, tyrosine kinase)
- SEC61A1 (SEC61 translocon subunit alpha 1)
- TSPO (translocator protein)
- CST3 (cystatin C)
- POLR2L (RNA polymerase II, I and III subunit L)
- CIB1 (calcium and integrin binding 1)
- ROMO1 (reactive oxygen species modulator 1)
- SPANXB1 (SPANX family member B1)
- MAP7D1 (MAP7 domain containing 1)
- PEX14 (peroxisomal biogenesis factor 14)
- RPS6KB2 (ribosomal protein S6 kinase B2)
- UBE2C (ubiquitin conjugating enzyme E2 C)

Gene set: AE-02-OC25_0.01uM
Dose=0.01uM, Caffeic Acid Phenethyl Ester (Novartis, 5281787)
Link: https://pubchem.ncbi.nlm.nih.gov/compound/5281787
